Gene set: Gemfibrozil-700 mg/kg in Corn Oil-Rat-Liver-3d
Species: Rattus norvegicus
Database: Enrichr library DrugMatrix
Set type: genes differentially expressed in rat or human cells and tissues after a compound
Resource: https://ntp.niehs.nih.gov/drugmatrix/

Up-regulated or higher (275):
Tusc3, Nit1, Sult1e1, Cisd3, Pold4, Hadhb, Grhpr, Urah, Grpel1, Alb, Eif4e, Nedd8, Slc38a4, UGT1A6, Me1, Tgoln2, Ivns1abp, Sorbs1, Unc50, Immt, Pxmp4, Atf3, Ftcd, Stat2, Cyp51,
Cox7b, Serpina10, Pmpca, Myadm, Adh1c, Ube2f, Uso1, Psmb3, Map2k5, Yipf1, Degs1, Optn, Acadm, Nudt7, Ptgr1, Cpt1a, Pxmp2, C2, Dnpep, Psma5, CES5, Aldh6a1, Msmo1, F10, Uqcrc2,
Acadl, Ube2b, Erlin1, Yipf5, Prkd3, Slc22a18, Hnrnpm, Bcap31, Tacr1, Gnb1, Orm1, Cul3, Cstb, Slc27a2, Slc25a20, Acat1, Gbe1, Dennd5a, Acaa1b, Acox1, Nme2, Wfdc2, Akr7a3, Pnpt1, Lamtor2,
Echdc2, Dsp, Tat, Btf3, Mgmt, Cyb5a, Larp4b, Lactb2, Ephx1, Pabir1, Myh9, Hspb8, Adss2, Plpp2, Stradb, Abcd3, Cr1l, Emc3, Slc40a1, Mgst1, Tmem14c, Cxcl1, Ywhah, Ephx2, Dynll2,
Pbld1, Clk4, Ehhadh, Acsl3, Bsg, Sod1, Pitpnb, Bnip3l, Aifm1, Spcs3, Ivd, Tm9sf2, Coa5, Cyp2c22, Eci3, Pnpla2, Smad5, Pitrm1, Cyp3a23-3a1, Ndufb8, Psma2, Mtx2, Gclm, Wdr13, Nudt14,
Alas1, Hsd17b2, Hprt1, Ubl3, Mrps7, Glyatl2, Pcbp1, RGD1565157, Eif2s1, Cyp3a18, Cpt1b, Ube2z, Clu, Naxe, Ccni, Tprg1l, Pdlim1, Vdac2, Tpt1, Fabp1, Akr1c3, Aldh3a2, Cdv3l1, Hmgcr, Crot,
Agxt2, Amfr, Sptbn1, Pmvk, Rbis, Ammecr1l, Otc, Cyp2c6, Pcca, Cidea, Decr1, Tbca, Nsdhl, Mtarc1, C17h6orf62-ps1, Acsl4, Bbs2, Kcna2, Lyplal1, Adh4, Rps19, Nptxr, Jade1, Inmt, Cdc50a,
Nudt21, Enpep, Bckdhb, Lrpprc, Slc39a4, Aadac, C9, Psmd6, Dpp4, Rpl6, Pex19, Sc5d, Gstm1, Gsta3, Sf3b2, Aig1, Pon1, Calm2, Ugdh, Kdelr1, Ldhd, Glod4, Rheb, Xylb, Comtd1, Ccs,
Naxd, Mvd, Enpp2, Fads2, Cisd1, Perp, Diaph1, Herpud1, Upb1, Ndufa3, Rpl23, Tsku, Fth1, Tspan12, Bri3, Fabp7, Nr0b2, Tcea3, Gsta2, Mrfap1, Mtarc2, Klf15, Cmbl, Bag3, Washc3,
Nit2, Acadvl, Pgam1, Rps20, Fdft1, Fh, Pgcka1, Arl2bp, Psma4, Acss2, Zfp354a, Cyp7a1, Enc1, Acaa2, LOC679725, Luc7l2, Hadh, RGD1564906, Hacl1, Ugt2b15, Pfkfb1, Vnn1, Mtss1, Emc2, Gsr,
Cnn3, Fasn, Trap1, Crat, Abcb11, Gstt3, Ifrd1, Ei24, Txn1, S100a16, Rnf128, Lias, Gadd45a, Larp7, Cpt2, Fads1, Sdhb, Nipsnap1, Sds, Lrp1, Mfn2, Acly, Rps3a, Ppcs

Down-regulated or lower (325):
Abat, Abi1, Acta2, Adipor2, Agpat2, Agt, Ahcy, Aif1, Ak3, Akr1a1, Akr1c14, Akr1d1, Alad, Ang, Anp32e, Apcs, Apoa1, Apoa2, Apoa5, Apoc1, Apoe, Arap1, Arhgef19, As3mt, Asgr2,
Asic3, Atp5mc1, Atp5mf, Atp6v0b, Avpr1a, Azgp1, Baat, Babam2, Banf1, Bkgd, Bmal1, Bola1, C13h1orf115, C1qa, C1qb, C1qc, C3, C4bpa, C4bpb, C5l1, Ca3, Canx, Cavin3, Ccl6, Cd14,
Cd74, Cdc42, Cdh1, Cdk1, Cdo1, Cebpa, Cela1, Cept1, Ces1c, Ces1e, Chka, Chmp5, Cideb, Clta, Cmpk1, Comt, Cops6, Copz1, Cp, Cpn1, Creld2, Csad, Csde1, Csrp1, Ctbp1,
Cth, Ctsc, Ctsd, Cxcl12, Cxxc5, Cycs, Cyp1a2, Cyp2c11, Cyp2e1, Cyp4f6, Dcxr, Depp1, Dgat2, Dhtkd1, Dio1, Dmgdh, Dnajc12, Dnajc3, Dnase1l3, Dpys, Dstn, Echs1, Eef1b2, Eef2, Eif4a1,
Eif4g2, Enpp1, Erp29, Etfb, Fah, Fahd2a, Fam162a, Fcna, Fetub, Fgb, Fmo1, G0s2, G6pc1, Gabarap, Gamt, Gc, Gck, Gckr, Gda, Gdi2, Gjb1, Glod5, Glul, Gnmt, Gucy1b2,
H1f0, Hal, Hao2, Hibadh, Hikeshi, Hmgcs1, Hmgn1, Hp, Hpn, Hrg, Hsd17b6, HSD3B, Hsd3b7, Hspa5, Hspa8, Hspb3, Hspe1, Htra1, Ibsp, Icam1, Igfbp3, Insig2, Itih3, Itih4, Khk,
Kifc1, Pnp, Klkb1, Kynu, Lamp1, Lamp2, Lamtor4, Lcat, Ldha, Ldhal1, Lipc, Lman1, LOC100125365, LOC120101643, LOC120102456, Lypla2, Manf, Mat1a, Mbl1, Mgat4b, Mif, Mpc1, Mrps33, Msrb1, Mterf4,
Napa, Ndufa5, Ndufb10, Ndufb11, Ninj1, Nlgn2, Npc2, Npm1, Nr1h4, Nrep, Nt5e, Nudt4, Osgin1, Oxa1l, P4hb, Papss2, Pcyt2, Pdia3, Pdia4, Pdia5, Pecr, Pemt, Pet100, Pgap6, Pgk1,
Pgls, Pgrmc1, Phb2, Phlda3, Pigr, Pklr, Plbd1, Plg, Plpp3, Plrg1, Pnrc1, Pon2, Pop5, Popdc2, Ppa1, Ppp1r3c, Ppp3ca, Prdx1, Prodh1, Prph, Psmb10, Psmc2, Psmc5, Pts, Pttg1ip,
Qprt, Rab11a, Rab29, Rab38, Rack1, Raly, Rarres2, Rbbp7, Rbp1, Rcbtb2, Rcl1, Rdh11, Retsat, RGD1309362, RGD1561181, Rida, Rnase4, Rnasek, Rpl10, Rpl10a, Rpl12, Rpl29, Rpl32, Rpl35a, Rpl39,
Rps10, Rps11, Rps15, Rps17, Rps6, Rps8, Rpsa, RT1-Da, Scarb1, Sdf2l1, Sdhd, Sec22b, Selenof, Selenoi, Selenop, Selenow, Sephs2, Serp1, Serpina3c, Serpina3m, Serpina3n, Serpind1, Shfl, Shmt2, Sigmar1,
Slc19a2, Slc22a1, Slc22a7, Slc25a3, Slc25a30, Slc37a4, Slc66a2, Slc6a13, Slpi, Sparc, Spp2, Srd5a1, Srsf5, Ssna1, Stac3, Stard10, Stmn1, Stmp1, Sult1a1, SULT1C1, Sult2a1, Tagln2, Tars1, Tcp1, Tfrc,
Timm13, Tln2, Tmed2, Tmed9, Tmem176a, Tmem205, Tmem256, Tmem97, Trir, Tsc22d1, Tst, Ttn, Tuba1b, Tubb4b, Tubb5, Txndc15, Tyrobp, Ubqln1, Uqcrh, Use1, Vkorc1, Vtn, Wbp1l, Wdr83os, Zfp36l1
